CPC006 JHUEM2 6H-niclosamide-10.0
Homo sapiens, Enrichr library LINCS L1000 Chem Pert

Set type: genes differentially expressed after treatment with a drug or compound
Resource: https://clue.io/

Up-regulated or higher (61):
AASS, ACAA2, ADH5, ALDH7A1, ANP32A, APEH, APOA1, APOBEC3A, ARHGEF18, ASRGL1, BTF3P11, C2CD5, CAPN1, CBLL1, CCKAR, CCKBR, CDH3, CHRNG, COLQ, COPS7B, COPS8, COPZ1, CTSE, CYP1A2, DAPK1,
DCAF10, DDR2, DENND2D, DPYSL4, ENPEP, FADS1, FBXL12, FBXO9, FERMT2, FOXRED2, GPR22, HTR3A, KAT6B, KDELR2, KRT32, LOXL2, LPCAT4, MAIP1, MNAT1, MTERF3, MVB12B, NPM1, NR4A3, NRG1, NRXN3,
ODAD2, PAGR1, PKP3, PLEKHH3, PPP1R14B, SLC27A3, TAFAZZIN, TBC1D1, TERF2IP, TSEN2, WASHC3

Down-regulated or lower (48):
AP1M2, HFE, BBX, ZNF91, BSPRY, LILRB3, COL11A2, HLF, GCNT3, DPY19L2P2, FPGS, ESRRA, EML3, IGHM, IFNA2, ZNF586, FLAD1, NPR2, ALAS1, DNPH1, HLTF, CTNNA1, CENPC, REX1BD, GZMK,
TDRD3, HSPH1, EDN1, C6orf62, C2, CALCRL, MELK, GPRASP3, CHMP1B, PHGDH, HTRA1, CKLF, KNOP1, ATXN7L1, ANGEL2, CCNF, IDH2, ETV5, DHDDS, GLO1, EHD1, LDB3, RAB11FIP2
